Organism: Homo sapiens
Source: Harmonizome dataset Tahoe Therapeutics Tahoe 100M Perturbation Atlas
Set type: drug perturbation
Association: gene-drug perturbation associations by differential expression of gene following drug perturbation
Measurement: gene expression by RNA-seq

Increased expression (100):
AKAP12, FMNL2, DOCK4, MACF1, RICTOR, PLOD2, CRIM1, TRIO, GBE1, HSPA8, APP, ITGA2, THSD4, TM4SF1, FAM107B, ARIH1, ZFAND3, RBM39, ERO1A, AKAP13, WAC, RPS4Y1, PUM2, MLLT10, NCKAP1,
SOD2, ZEB1, SAMD4A, NPM1, PITPNC1, ERBIN, UBR5, RB1CC1, PARD3, RASAL2, MAPK8, TPD52, DOCK5, ABL2, KDM3A, FNDC3B, NEDD4L, BNIP3L, PPP2R2A, SRGAP1, DYRK1A, FLNB, HIVEP2, EPG5, SMURF2,
TBC1D8, SPAG9, PTK2, ELL2, NIPBL, HSP90AB1, SNX9, NEK7, ITCH, MATR3, TBL1XR1, ARID1B, GOLGA4, ERRFI1, PPP6R3, TFPI2, ITSN2, SFPQ, ABI1, DYNC1H1, HERC4, NR3C1, UBASH3B, EEF1A1, MT1X,
AHNAK, NRG1, FNBP1L, NAP1L1, AGO2, ITGB1, MARCHF6, BIRC6, SPTBN1, HBP1, FNIP1, MAP4K5, SPIRE1, VPS13B, ARHGEF12, LPP, PUM1, EIF1, MCL1, ZNF292, KIF13A, PRRC2C, JMJD1C, KIF5B, PCBP2

Decreased expression (100):
GAPDH PM20D1 TMSB10 FTL HSP90AA1 FGB VIM PTMA LDHA NQO1 IGFBP3 EGR1 P4HB TPM4 CYP1B1 BASP1 RPL23 RPL35A SYNE2 NEGR1 EFNA5 NNMT PKM RPLP1 IGFBP4
RPS19 FTH1 FGA RPS29 PFN1 RPS8 PDIA3 TPM1 POTEF CALR IGF2 ENO1 ACTG1 RPL19 FGG SCD YWHAB RPS6 HSPA5 SRGN S100A10 VCL B2M HLA-B RPL31
TOP2A RAD51B NEBL S100A6 NCOA7 KYNU CNRIP1 S100A11 SERF2 COX4I1 RPS21 UQCRB HSP90B1 PDIA6 ATP5F1E ZBTB20 ATP5F1B PRDX1 LOC102724023 TPI1 RPL36 CAVIN1 LGALS1 ANXA2 RPL37A
PLS3 RPS27 RPS27A IFITM3 NAALADL2 CALM1 NUCKS1 RPS15 RNF213 HLA-A PPDPF TNS3 EIF2S2 VMP1 MTHFD1L LDHB CDK2AP2 RPLP2 RBMS3 STAT3 RPL8 CITED2 SMOC1 HMGA1 EHBP1

Gene set: AZD-8055_NCI-H2030
AZD-8055 perturbation in NCI-H2030 cell line (Tahoe Therapeutics)
